Gene set: BRD-A02333338_C3393M50_HEPG2_6.0_h_10.0_um
Species: Homo sapiens
Database: Harmonizome dataset LINCS L1000 CMAP Signatures of Differentially Expressed Genes for Small Molecules
Set type: small molecule perturbation
Association: gene-small molecule associations by differential expression of gene following small molecule perturbation
Measurement: gene expression by L1000 assay

Increased expression (62):
EXPH5, IGFBP2, NELL2, HBB, COL3A1, KCNJ2, LTF, S100A8, EMP1, RAPGEF5, LEF1, EZR, IGFBP5, HLA-DQA1, SOX11, COL1A2, HEY1, CEACAM6, MUC5B, LAMP3, RUBCNL, CPS1, TFF1, CLC, CTSS,
TMEM47, TSPAN8, NOTCH3, EFNB2, TRD, IFITM1, GATM, ZSCAN18, NEBL, NTS, AQP1, RASGRP1, IQGAP1, PRKCB, KLF4, ALOX5, RAB31, ACOT7, TCF4, COL5A2, FXYD3, ZNF264, AGR2, CAV1, GPM6A,
ANXA1, CD36, NID2, OLFM1, BLNK, PCK1, EID1, FYB1, 1060P11.3, MDFIC, ALCAM, MLLT11

Decreased expression (67):
AURKA, AXIN1, BAMBI, BCL6, BRPF1, BYSL, CCNF, CDC20, CDC25A, CDK7, CEBPA, CEBPB, CEBPZ, CEP76, CKS2, CSNK1D, DNAJB1, FASTKD5, H2AX, HERPUD1, HOXA5, HSPA1A, HSPA8, IER3, IGHM,
IGKV1-5, JMJD6, KDM3A, KEAP1, KPNA2, KRT14, LAPTM4B, MAFF, MSH6, MTF2, MYC, NET1, NFIL3, NGDN, NOL11, NUP62, NUP85, NXN, NXT1, OSER1, PLK1, PLK2, PMM2, PROM1, RNF128,
RPS6KA1, SAMD4A, SETD5, SLC20A1, SLC38A2, SLC75A1, SOX4, SPINK1, SUV39H1, TIMM9, TLE1, TM4SF1, TUBA4A, TUBB2A, TXLNA, WEE1, ZFP36L2
